# pramocaine

Organism: Homo sapiens
Source: Harmonizome dataset LINCS L1000 CMAP Chemical Perturbation Consensus Signatures
Set type: small molecule perturbation
Association: gene-small molecule associations by differential expression of gene following small molecule perturbation
Measurement: gene expression by L1000 assay

Increased expression (5):
APPBP2, TIMP2, CDC25B, BTBD3, NPPA

Decreased expression (3):
SLC5A6, GLI2, MRPS16
